Set: SA-418993
Species: Homo sapiens
Database: Enrichr library LINCS L1000 Chem Pert Consensus Sigs
Set type: genes differentially expressed after treatment with a drug or compound
Resource: https://maayanlab.cloud/sigcom-lincs/#/Download

Up-regulated or higher (248):
ABCC3 ACO2 ACOT13 ACSL5 ADAMDEC1 ADAMTS1 ADARB1 ADCY3 ADD2 ADD3 ADORA2B ANGPT2 ANGPTL2 ANKRD28 ANKS1A APLP2 APOBEC3B APOD APOO AQP1 ARL4A ARNT2 ATF1 ATP1A1 BICC1
BTG1 CA12 CAST CCL18 CCL4 CD14 CD163 CD302 CD40 CD44 CD59 CDC25B CEACAM5 CEACAM7 CHN1 CHST2 CLASRP CLCA1 CLCA4 CLDN8 CLIC2 CLU CNN3 COCH COL21A1
COLEC12 CP CPA3 CPB1 CPM CSGALNACT1 CSRP2 CST1 CST4 CSTF2T CTSC CYCS CYTL1 DAZAP2 DEPP1 DIAPH2 DLD DNAJA3 DPP4 DPYSL3 DRC8 DSG2 DST EDN3 EIF3D
ELMO1 ENPP2 ENPP4 EPHA3 EPHX2 ERAP1 EREG F13A1 FAM107A FAM13A FBLN1 FCGBP FN1 FOLR2 FOXG1 FSTL1 FXYD6 GABRP GAD1 GALNT7 GATM GFAP GJA1 GLUL GMNN
GNAL GOLIM4 GPM6A GPM6B GPRC5B GRB7 GSDME GUCA2A GUCY1A1 GYPC HILPDA HIPK1 HLTF HMGB3 HPGDS HUWE1 ID1 IGBP1 IGSF3 ING3 IQGAP2 ITM2A IVNS1ABP JADE1 KCNJ2
KIF13B KIT KRT19 LAMA4 LAMB1 LPAR1 LPL LRRC1 LXN LY75 LYPLA1 MAGEA3 MAGEA6 MAGI2 MAN1C1 MAOA MAP7 MECOM MEP1A MGP MID1 MMD MMP12 MPC2 MS4A12
MYCN MYH11 MYLIP NBPF10 NCALD NCOA1 NEK3 NES NID2 NOTCH1 NOTCH2NLA NR1H2 NTRK2 OXA1L P2RX4 PAEP PAN2 PBX1 PCCA PDE2A PDE4D PDHA1 PER2 PEX2 PGAP3
PGBD5 PKIA PLAGL1 PLPP3 POLA1 PON2 PPOX PRIM1 PRMT1 PROM1 PRPS2 PRR5 PTGER2 PTGER4 PTN PTPRN2 PUDP RBPJ RCAN2 RCN1 RHOBTB3 RNASE1 RPA3 S100A2 SCYL3
SEMA3A SERPINI1 SFRP1 SGCE SLC22A4 SLC26A2 SLC26A3 SLC39A14 SLC39A8 SLC3A1 SLC4A4 SLCO2B1 SMC1A SMYD2 SORL1 SPARCL1 SPP1 SPRY1 SRGN SRI SRPX STC1 STK26 STX18 TATDN2
TDP2 TGFBI THSD7A TLR4 TMEM109 TNFSF10 TNIK TPSAB1 TPSB2 TRPS1 TSC22D1 TSPAN5 TXNIP UFC1 UTP14A VEGFA VLDLR VSIG4 XPNPEP1 XPO7 YTHDF1 ZBTB38 ZIC1

Down-regulated or lower (245):
BLNK, TIMP3, ISG20, PEG10, ICAM1, OPTN, HACD3, ENAH, SMAD7, RUFY3, S100A12, IRF7, STX1A, MX1, COTL1, CLIC3, CASP10, LSM5, DNAJB4, PLBD1, OSBPL8, HOXC6, TGM1, LYZ, NUTF2,
KLK11, KLK6, CLIC4, NUSAP1, CRISPLD2, LGALS3BP, NR3C1, CCDC92, ATP6V0B, VPREB3, ADGRG6, BEX4, NAGK, IDI1, MFAP5, CYB5R1, MAPT, PPP1R13B, KRT17, ATG3, SERPINB2, HBEGF, FST, BANK1, ARG1,
DLX2, CCL20, CD36, EIF5A, PAX5, SERPINB7, COL10A1, IL36G, MMP3, MZB1, LYPD1, FADS3, YME1L1, MAPRE2, SLC7A5, ESR1, IL1RN, ATP5F1E, ST3GAL5, AKR1B10, KRT16, SPCS3, IRF8, KRT34, RWDD1,
HP, SNAP23, GALNT6, SPAG4, VNN1, PTGES, CSK, SGPP1, PLA2G15, MX2, CD22, SULT1A1, SULF1, CDSN, PI3, AZGP1, ISG15, TNFSF4, MAP1LC3B, TBC1D9, BMP2, DOK5, WTAP, FOLR1, PLCXD1,
PLAAT3, CD52, KLK5, POU2AF1, OAZ1, RPL36, CAPN1, UCHL1, PDLIM7, HSPA1A, ECM1, AKAP12, GAB2, QPCT, PRKCI, HEBP2, NQO1, FUT8, TMEM45A, UCP2, PEBP1, NADK, PCLAF, CD79A, MEF2A,
DNAJB1, BST2, WASHC4, ARPC5L, FLG, STIMATE, DNAJC10, CDKN1A, ZMAT3, CHST15, TIGAR, IFIT1, IFI27, DRAM1, DIP2C, SGK1, CSTA, NTAN1, PHTF2, OSBPL10, ST6GALNAC2, SH3GLB2, RHOB, SERPINB5, LCN2,
BACH2, SLC7A11, INA, SST, PRKCD, SWAP70, CRIP1, CYP1B1, KLK8, NSG1, ARMCX2, ALCAM, JMJD6, UBE2E3, DEFB4A, NPDC1, HHEX, ATP6V0D1, DEFA4, LPCAT1, GPER1, FBXW7, HYAL1, LY96, SPRR2B,
LRRC15, AKR1C2, KLK10, CALB2, CIAO3, DCK, HACD1, S100P, WT1, PCNA, CDH2, CALD1, KLK7, FBP1, GATA6, SULT1C2, TPD52L2, F5, CD19, TMCC1, TMEM243, KLF10, TSNAX, ATP10A, CXCL8,
GOLGA8A, CXCL1, ARHGEF4, ALOX5, TPM2, TCL1A, SEZ6L2, IFI6, IFI44L, RAG1, RNH1, TMEM135, IFRD2, COMP, THBS2, CD79B, TAGLN, UGCG, ALDH4A1, LTBP3, DYRK3, TM7SF2, HMOX1, COL16A1, TNNC1,
EIF5B, PCSK1N, AMDHD2, PPFIA1, JUP, TXNRD1, OAS3, MAFB, BIK, NBEAL2, SPEN, MNDA, RRAGC, IFNGR1, TXNDC9, LILRA2, LSR, CYBA, GSTA4, RAB3B
